Perturbed factor: EZH2 (DataSet_03_475)
Species: Homo sapiens
Database: KnockTF
Method: differential expression after knockdown or knockout of a transcription factor or cofactor; direction is not given

Most changed genes, in the source's order (500):
CILP2, TSKS, SCG2, BCL11A, ITGAX, GARIN1A, IFNB1, ADRA1D, PLD4, ADCY4, MPL, LRP4, BAAT, SACK1B, FKBP6, PRDM6, GYPC, RNLS, S100A8, CD40, AKR1D1, RNASE1, MYO16, PRKCB, GALM,
EPB41L4A, GRAP2, GALNTL6, RNF222, FAM194C, RTBDN, NEDD8, SP7, TNFRSF9, CDH8, PLD1, PZP, SCN2B, TFCP2L1, TSPYL3, RASL10A, GRM6, PTPN7, RNU12, CHMP4A, VAV3, NTS, TTTY14, COL6A4P1, EDDM3B,
LGR6, AMOTL1, HSPA2, UBASH3B, PCYT1B, GPR156, PROKR1, ARL14, TLR9, NAP1L6P, MYH15, AMBP, H3C12, IGDCC3, DEFB126, B9D2, NANOS3, H4C16, KY, OPRK1, A1BG-AS1, PASD1, RXFP3, ABCB11, RABL2B,
GPM6A, OR8G5, CCDC33, CLEC1A, RARRES2, LY96, GBP5, CD79B, GABRA2, STAC2, HTR7, IFI16, GUCY1B2, HS6ST3, GABRQ, DNAH10, SHROOM4, THSD7B, CHST8, PCDH10, NUDT10, POU2AF1, BAG5, COL17A1, ZNF626,
NLRP1, WDFY4, HSP90AA6P, APOA2, SERPINA12, RSPH4A, GAL3ST2, LRRC43, MAOB, UBE2QL1, TMEM105, CTTNBP2, RAD21L1, PLA2G3, TMEM74, EGR4, AMPD1, ZNF853, NHLH1, HRH2, TPM2, KRT86, CRX, CHODL, DCLK1,
TCN2, CDC42EP5, FCN2, SLC34A1, ANKRD1, FAM157A, GCK, WNT7A, URGCP, PTPRD, KCNH4, DOCK2, TBX18, POTEF, GLB1L3, TNNT3, L3MBTL4, CALCB, KBTBD12, SLC30A2, ST6GAL2, MIAT, RGS6, PCDH17, USH2A,
PLXNC1, TRPV3, LCTL, SERPINA10, PLAGL1, HNF4A, SIGLEC1, CACNA2D1, RASGRF2, ZNF208, PRRX2, SULT1C2, FGF21, CNGA4, OLFML3, HNMT, ODF1, EPO, PILRA, SYT9, CREB5, ADAM32, TMIGD2, HOXA2, FOXL1,
IL20, OR11G2, SYCP2L, GRIK1, LST1, IRAG1, TTC24, DCDC2, PWP2, ZNF804B, SLC2A3, H2BW2, SLC24A2, CD300E, SAMD9L, LHX6, NCAN, WFDC6, DCST1, SLC22A1, RERG, FGD2, NTSR2, NEUROG3, SULT1E1,
PTN, CCDC116, PITX3, GPR39, FBXO17, FRZB, ADARB2, ZNG1C, ALPG, LCP2, PNLIP, MARCO, GNAT2, PRDM1, OR2A20P, EPX, DNM1P35, SLC35F1, GSTM2, USHBP1, ARSJ, AREG, GLYAT, FOXB2, ALPL,
CAVIN4, TRIM31, RAD9B, GNRH1, ZFP37, TEX15, LAIR1, MACC1, GRIP2, STAB2, SLCO2B1, COL25A1, GVINP1, ZNF594, C5AR1, PABPC4L, HPSE2, CD160, LINC02249, LPAL2, PROX1, APLNR, TECRL, NKX6-2, SERTAD4,
LRP1B, UNC45B, ZAN, XIRP2, CNPY1, SH3RF2, BPI, SEMA3E, C14orf180, ABCC3, COL19A1, XYLT1, LRRC15, MAEL, VGLL3, KCNC1, SH2D4B, PKD1L2, TIGIT, FSIP2, HIF3A, ITPRID1, C5, UROC1, DDN,
SLITRK1, ADCYAP1, INHA, E2F8, MAGEE2, TLX3, GSX1, ST13P4, CLDN6, FNDC11, ATP1B2, KRTDAP, ERAS, PHF21B, ANXA2, LINC02716, AQP10, QPCT, EPHA8, GATA3, EBF2, NKX2-5, ANKRD36BP2, TWIST2, MTTP,
PTPRVP, SLC34A2, TMEM61, CD74, PLA2G2F, GZMM, FLJ44511, DHH, EXTL1, FBLN1, AVIL, LGALS17A, RYR3, LINC02909, HCG11, P2RX6, MOG, LCE6A, GYG2P1, OR2W5, RPL39L, HSFX1, SLC47A1, SEC31B, TMEM200C,
UCN2, BTBD19, ST8SIA6, UPK1A, ADAMTS9, CDX2, SGIP1, SNORD89, HECW1, SPSB4, ANKRD26P1, GALNT5, DLC1, ALDH1A2, WDR87, CNN3, NTSR1, ZNF735, PRELID2, STARD6, NEK10, DOK2, DNER, CHRNA10, TMCO5A,
HAO2, SHH, SYK, ASB11, GC, FAM170A, ZBP1, ABCC9, TDH, ANTXR2, GSTT2B, SNORA25, INHBE, ADCYAP1R1, YJEFN3, LAMC2, PADI3, SFRP2, SLC47A2, PPP1R14A, SLC5A5, ADRA2A, PIK3R6, SMARCA1, BHMT2,
KCNE4, CD38, WNT3A, GSG1L, SLC5A9, HS3ST4, CYTH4, TLR6, GAPT, NOTO, SFTPC, PIWIL4, PLSCR4, MYL3, ELAPOR1, CFAP276, CFHR3, SHISA2, TTBK1, HKDC1, PDE6A, CYP27A1, PENK, GOLGA8B, SPINT3,
TFF1, HGFAC, ANO7, ACRV1, RGN, GPR19, SLC13A1, TNN, HOPX, NR4A2, ADAM19, ZNF286B, KBTBD13, CALHM2, TRPM5, KCTD12, KRTAP16-1, COPZ2, POM121L2, POPDC2, IRS4, SIX6, CLDN11, FOXD4L5, ZFY,
SNAI3, KCNG2, ATL1, UCP3, SCGB2A1, FREY1, CADPS, PTPRT, DNAH3, RNASE6, LAMP3, LINC02908, NIPAL4, PDE5A, CNGB1, FILIP1, CRMP1, SHE, MYO18B, TMEM213, FAM78B, LAMA2, CDH13, ANO4, INO80D,
PABPC1P2, DGKI, DOCK8, HS3ST6, FPGT-TNNI3K, MEGF10, FLRT2, SKAP1, MAP1LC3B2, NANOG, INSC, LIPG, TGFB1I1, COL20A1, SNX20, PATE2, CDHR5, CD44, FLJ31662, PKHD1, OLAH, TLX1NB, DOK7, IL16, LINC02902,
CCDC102B, KIF26B, PTPRC, SLC12A3, EXOC3L2, CDH19, EYA4, ZSCAN12P1, KCNJ1, DOCK10, MYCBPAP, CTRL, SUSD1, TDRD12, KCNK2, ADAMTSL1, BTK, ATP8B4, HRH4, NRAP, SACK1C, RP1L1, RHOH, CACNB4, DLX6-AS1
